Gene set: CPC009 PC3 24H-BRD-A11095214-10.0
Species: Homo sapiens
Database: Enrichr library LINCS L1000 Chem Pert
Set type: genes differentially expressed after treatment with a drug or compound
Resource: https://clue.io/

Up-regulated or higher (20):
SNCA, ADAMTS2, ATP2A3, CBLL1, WASHC3, LMX1B, C2, CRB1, GABBR2, CDK10, KIF18B, CDH3, CASP6, BTF3P11, CYP39A1, AKAP13, ITM2B, ASRGL1, GRID2, PTK2B

Down-regulated or lower (26):
ACRV1 ANKRA2 ARID1A BEX4 BIRC2 BIRC3 BMP15 CASP1 CDC14B CEACAM5 COPS8 DCAF11 DNAI2 DR1 DTX2 ENPP1 EPB41L1 GINS3 GRN GTF2H3 HCG4B HLA-DRA HUNK KIR2DS5 NFKBIE
NOX4
